Organism: Homo sapiens
Source: Enrichr library Sciplex Drug Perturbation Signatures 2025
Set type: genes differentially expressed after treatment with a drug or compound
Resource: https://jaspar.elixir.no/

Up-regulated or higher (500):
PCYOX1, KHDRBS1, RMND5B, TOP2A, BSG, ZDHHC12, RPS17, HERC1, PTPRE, PLAA, VAV2, SPAG1, PHACTR4, NEO1, ACTG1, RAB7A, LRPPRC, CD151, NUP160, YWHAE, AKAP8, PRSS8, ZNF66, ARHGAP26, SPTY2D1,
RPLP1, ZNRF1, BBX, PDIA6, CALM1, LMNB1, TNPO3, EEF1D, SPTBN1, RAB2A, ROBO1, RACK1, CD63, PLIN3, LRPAP1, RAP1B, NEDD4, RPL10A, RPL5, TPRN, PRKCI, HSCB, OTUD4, CNOT10, PPHLN1,
RSF1, HPCAL1, ST3GAL1, ASAP2, ABCC1, NHP2, RPS27, AUP1, CANX, PARD3, STK4, INPP4B, RPN2, FANCA, HNRNPF, TBC1D9B, RBM3, UBAC1, MYO1B, RPL11, WDR20, PSMG2, PLK1, FREM2, TMEM178B,
ZMYND11, RDX, STK10, APPBP2, SLTM, SURF4, MGRN1, SLC4A7, MACROH2A1, HSP90AA1, PLXNB2, KDM3B, COX8A, EXOC3, SARS2, PATJ, PPA1, PSMA1, CLTB, YTHDF2, TTC19, HSP90AB1, TPD52L1, MAP3K9, NUP62,
HNRNPC, TRIM33, UGCG, GLRA3, MAD1L1, OSBPL10, IRS1, SOX4, GAPDH, RPL13A, DDX6, SLCO3A1, METAP2, STYXL1, CSNK2A2, PDCD11, TXNRD1, NECAB1, RPS6KB1, NUP214, RRP1B, CYP1B1, MACF1, TRPM7, ARPP19,
MPZ, RASA2, HIPK3, CUX1, EML4, NELFCD, RNPS1, TUFM, FLNA, CXCL14, CAPNS1, JAK1, RPL18, GOSR1, PRICKLE2, ARFGEF3, PUS7, PLCB1, CCN5, RPSA, KIF1C, VEZT, MYOF, FNDC3B, MAVS,
PFN1, CELF1, DPP8, UBL4A, GSE1, TASP1, RPL7A, CLDN3, FOXO3, TM9SF2, CALR, RNF115, SIK2, GABPB1, CST3, RPS16, STAM2, WAC, EIF4G3, CCT5, KAT6B, HDGFL3, PTPRN2, INTS6, TRIM37,
THEM6, RPS12, FAM174B, TEX2, FBXO28, USP4, PSMD6, VPS53, HEATR5B, SOS2, BTBD9, RNF223, TPBG, MDM4, GSPT1, IARS1, RPS8, DOCK1, LGALS3BP, UBR5, DHTKD1, EPS15, CHD8, NAA50, ASCC3,
MRNIP, OGA, MYO5A, RPL21, SCMH1, PHAX, MED13L, PSMA7, DENND1A, SPDEF, DIP2B, SEMA3B, REST, NAP1L1, RPL39, IRF2BP2, SLC9A7, RPL37, BARD1, BAIAP2, NAV1, CMYA5, SLC7A5, RPS14, RAPH1,
GNPNAT1, USP1, PDLIM5, UBE2G2, CYP20A1, CCNI, PIGX, PSMD1, RPL19, ARHGAP24, PRR11, OSBPL9, SERBP1, BRI3BP, KAZN, POU2F1, PCSK6, ENO1, UBE3C, ARHGAP5, SRRM2, GNAI2, RAB11FIP1, DENND5A, HSPA9,
MRPL13, RALGAPA1, ERC2, EEIG1, POLR3C, TRIP4, GINM1, AGPAT3, EEF2, CMTM8, MTFR1, WWC1, IFI6, AHCY, FBXL20, ATP5MC2, MAGI3, TRIM24, NRP1, PTBP3, TAB2, SNX5, AMZ1, GSTM3, FXYD3,
PTGES2, ANAPC16, MGAT5, ST14, SRSF3, SF3B2, MRTFA, CCND1, ANKRD50, IQGAP1, XIAP, ATAD2B, LGALS3, DGKH, HACD3, PKN2, PBX1, CLASP2, SLC12A2, RPLP2, BAZ1B, NEMF, VWA8, NUDCD3, SSR1,
ATP5MF, MARCHF5, NINL, PPP3CA, RPL7, PKP4, RPL28, CCNY, SLC52A2, PRR14L, COPS6, PPP1R12A, RAD23B, DEK, PRKCSH, CLDN4, CARNMT1, KRT18, MALRD1, VPS28, BABAM2, HSPA8, TPM3, TASOR2, ATP2A3,
JARID2, PCNX4, COMMD1, MEF2A, HNRNPU, PRKRIP1, PTBP1, PIK3R4, NAPG, RPL35, PTPN12, ENOX2, GPBP1L1, POMGNT1, HUWE1, PITPNC1, PTK2, RPS5, PITRM1, RPL15, TMBIM6, CNPY2, MAP3K2, TMTC2, PSPC1,
MBNL1, PHACTR2, ZNF789, ASXL1, SLC25A13, RPS20, BCAS3, RPS4X, EPB41L1, SMG7, ZNF43, TBC1D12, SETD5, CXXC5, STK39, LARP4B, GPBP1, MSI2, FBXO22, LRP8, NPAT, PMM2, CTNNA1, RPS3, HEATR6,
PIEZO1, FUT8, ZNF91, RET, ABL1, RBM47, SAMD12, RBM26, CFAP97D1, RPL32, WNK1, ENAH, SZRD1, NCAPG2, SMAD3, ANXA2, PRKCA, ZBTB11, ANLN, PIK3C2A, PPM1G, UBA2, TRIO, RPS2, AP4E1,
LATS1, KRT19, GATAD1, DCLK1, CAPN1, ZNF609, FAU, RPLP0, EMSY, FAM120A, USP3, CLDN7, TJP1, STAU2, EDF1, ATP5PD, LRP5, RPS27A, PSMB5, RPL30, UBE2Z, BCL7A, RPL35A, LRRFIP1, DYNC1H1,
BRD4, NUFIP2, UBE2R2, RSL1D1, TUBA1B, ERBB3, RARS2, TUBB, DVL3, LOC112694756, USP32, ITGA2, TIAM1, ERN1, NOL9, FOXK2, RBM12B, STC2, WDR43, CYRIB, RPL23A, MAPKAP1, RPL12, SUSD4, RPS3A,
CALU, ZNF217, PKM, EIF3E, CSDE1, RPL3, TALDO1, SS18L1, DTNA, BCLAF1, ARHGAP12, TUBA1C, STRBP, ARHGDIA, HSPBP1, SRSF7, ATF7IP, RBL1, GNAQ, PPFIA1, RRBP1, HLCS, GNAS, ATP2A2, H2AZ2,
HDLBP, RNF103-CHMP3, COX5B, CA12, TPX2, N4BP3, HNRNPUL1, KMT2C, ZFP36L1, TMEM64, SMARCC1, VIRMA, RCOR1, MCM4, HECTD1, MARCHF6, DNAJC5, WDR59, CDK17, BAZ1A, RBM28, PCNT, PTRH2, RHOA, AURKA

Down-regulated or lower (500):
ABAT, ABCA12, ABCA5, ABLIM2, ACACA, ACAP2, ACIN1, ACSL3, ACTN4, ADAM2, ADCY1, ADISSP, AGO2, AGR2, AHCYL2, AHNAK, AK1, AK3, AKIRIN2, AKT1, ALCAM, ALKBH1, AMFR, AMMECR1, ANK3,
ANKIB1, ANKRD17, ANKS1B, ANO10, ANP32B, ANXA4, AREG, ARID1B, ARL15, ARMC9, ARPC2, ASAP1, ATAD2, ATF6B, ATOSA, ATP2B1, ATP8A2, ATRNL1, AZIN1, B4GALT1, BBS9, BCAR3, BCAS4, BCL9L, BICDL1,
BIRC6, BLVRB, BMP7, BMPR2, BPTF, CABLES1, CACNG4, CALCR, CARM1, CARMIL1, CASK, CBLL1, CBX1, CCDC170, CCDC7, CCSER1, CCSER2, CD276, CD81, CDC42, CDK13, CDK19, CDV3, CELSR2, CENPP,
CFAP44, CFDP1, CHD3, CHD6, CHORDC1, CLIC1, CLIC4, CLTC, COL4A5, CORO1B, CPLANE1, CREB3L2, CRK, CRTC3, CRYBG1, CSE1L, CTCF, CTNND2, CTSD, DAAM1, DAPK3, DCAF1, DCPH1, DDHD1, DDX5,
DENR, DHDDS, DIAPH2, DLC1, DLG5, DSPP, DSTN, DTD1, DTNB, E2F3, EEF1A2, EHMT1, EIF2AK2, EIF3A, EIF3I, EIF4G1, ELAPOR1, ELOF1, ELOVL6, ELP2, EMP2, ENSA, EPHA4, EPS8L1, ERBB4,
ERP44, ESR1, EXOC4, EXOC6B, EZR, FAM168A, FBP1, FBXL17, FDFT1, FGD4, FGF12, FGF13, FKBP3, FOXJ3, FZR1, GABPB2, GALC, GATA3, GATAD2A, GCC2, GFRA1, GLG1, GNA12, GNA14, GNAI3,
GNB5, GNGT1, GREB1, GRHL2, GSK3B, GSTK1, H2BC5, H4C8, HDAC8, HECTD4, HECW2, HELZ, HERC3, HIF1A, HIPK1, HNRNPLL, HS3ST3A1, HSPA1A, HSPA5, HSPB1, ICA1, IFNAR1, IGF1R, IGFBP4, IGSF1,
INTS1, IQCN, ITM2B, ITPKC, ITPRID2, JAK2, JMJD1C, JUP, KANSL1, KCNK6, KCTD3, KDM4C, KDM5B, KIAA0825, KIAA1671, KIF13A, KIF1B, KPNA1, KRCC1, KYNU, LAMTOR4, LARGE1, LDLR, LDLRAD4, LETMD1,
LLGL2, LMNA, LPCAT1, LRBA, LRMDA, LRP10, LRP1B, LSG1, MACROD2, MAML3, MAP2K1, MAP3K1, MAP3K13, MAP3K20, MAP3K3, MAP4K3, MAPK14, MAPK3, MAPK8, MARK2, MAST4, MBD4, MBD5, MDM2, MED12L,
MED13, MED27, MICU2, MIS18BP1, MKLN1, MLLT3, MTCL2, MTDH, MUC1, MVD, MYCBP2, MYH9, MYO10, MYO16, MYO1E, MYO6, N4BP2L2, NAALADL2, NALF1, NBAS, NBPF10, NCOR1, NDFIP1, NDUFA1, NDUFAF6,
NF1, NFAT5, NFATC2, NFIB, NHSL1, NIPAL2, NMD3, NOS1AP, NOTCH3, NPAS2, NPAS3, NPC1, NPNT, NRCAM, NRG3, NRIP1, NSMCE2, NT5DC3, NTN1, NUCB2, NUP98, NUS1, NXNL2, ORMDL2, OSBPL1A,
OSBPL6, PACS1, PAFAH1B1, PAIP2, PAN3, PARD6B, PAWR, PBX3, PCLO, PDCD4, PDE7A, PDIA3, PDIA4, PHF14, PHLPP1, PHYKPL, PIAS1, PICALM, PIGL, PKN1, PLEC, PLEKHA5, PLEKHA6, PLPP3, PLXDC2,
PLXND1, PMEPA1, PNISR, PNN, POC1B, POGZ, POLG2, POLR2A, POTEF, PPCDC, PPM1H, PPP2R2A, PPP4R1, PPP6R2, PREX1, PRKAG2, PRKCE, PRKCH, PRKG1, PRLR, PRMT9, PRPF6, PRRC2A, PRRC2B, PSEN1,
PSMC1, PTBP2, PTDSS1, PTPN9, PTTG1IP, PUM1, PUM2, RAB30, RABGAP1, RAD51B, RANBP9, RASEF, RASSF8, RBBP6, RBFOX2, RBM23, RC3H2, REV3L, RGS6, RIGI, RMND1, RNF213, RNF216, RNF24, RPAP2,
RPL37A, RPL6, RREB1, RTF1, RTF2, RTN3, RXRA, SACK1B, SAPCD2, SCAF11, SCARB2, SCD, SCFD2, SCUBE2, SEMA3C, SENP6, SENP7, SERINC1, SERINC5, SERPINA3, SETBP1, SETDB1, SEZ6L2, SGCG, SGMS1,
SHROOM3, SIDT1, SIL1, SIPA1L1, SKA2, SLC11A2, SLC1A5, SLC24A3, SLC25A25, SLC26A11, SLC30A6, SLC38A2, SLC39A6, SLC39A9, SLC44A2, SLC9A1, SMARCC2, SMIM14, SPAG9, SPATA7, SPPL2A, SREBF2, SSH1, STARD13, STK40,
STX17, STX8, STXBP3, SUCLG2, SUMF2, SUPT20H, SYCP2, SYNE2, SYTL4, TAC4, TACC1, TANC2, TATDN1, TBC1D9, TCEAL4, TCF7L2, TENM3, TET2, TFF1, TGFB2, THRB, THSD4, TIMP3, TM7SF2, TM9SF3,
TMBIM4, TMCC1, TMED2, TMEM135, TMEM254, TMEM44, TMEM65, TMEM9, TMOD3, TMPO, TNFRSF11B, TNPO1, TNRC18, TNRC6B, TNS3, TOM1L2, TOP2B, TPM4, TPR, TRA2A, TRAFD1, TRAM1, TRIM56, TRIP11, TRMT112,
TRPS1, TSC22D1, TTC3, TUBB4B, TULP4, TUSC3, UBAP2, UBAP2L, UBE2B, UBE2J2, UBE2K, UBE4B, UBR2, UBR3, UEVLD, UGDH, USP25, USP47, UTRN, VAV3, VCL, VDAC2, VGLL4, VMP1, VPS13B,
VPS13C, VPS45, VPS8, VSIG10, VTI1A, WDFY3, WDR1, WIPF1, XPR1, YAP1, YEATS2, YLPM1, YTHDC1, ZBTB2, ZC3H14, ZC3H7B, ZFAND3, ZFYVE16, ZHX2, ZMYND8, ZNF148, ZNF277, ZNF487, ZNF652, ZNRF3

Gene list: MCF7 MOTESANIB DIPHOSPHATE 1ΜM 24H
